Organism: Homo sapiens
Source: Enrichr library LINCS L1000 Chem Pert
Set type: genes differentially expressed after treatment with a drug or compound
Resource: https://clue.io/

Down-regulated or lower (9):
B9D2 LAMB4 MFNG NPEPL1 OPRM1 REEP4 RREB1 SLC26A1 TMT1A

Gene set: CPC020 PC3 6H-probenecid-10.0
